Set: CPC017 ASC 24H-ag 494-10.0
Species: Homo sapiens
Database: Enrichr library LINCS L1000 Chem Pert
Set type: genes differentially expressed after treatment with a drug or compound
Resource: https://clue.io/

Up-regulated or higher (45):
AAGAB, ACTL7A, AHNAK, ALG12, ANO10, AP1S1, APEH, BNC2, CDK10, CNMD, DPF2, GRIK1, GRK6, HAVCR1, IL16, ITGA2B, KCNJ12, KCNN4, L1CAM, LDHC, LDLRAP1, LHFPL6, LILRA5, LOC100508797, LRPAP1,
MAP2K2, MEIS3P1, MRPL15, MT1G, MTMR7, NBR1, NCR3, NRG1, NUBP2, OR1D2, PPP1R14B, PPP2R5D, PTK2B, PTPRO, RASL10A, SHTN1, TALDO1, TANC2, TCP10L, UBR7

Down-regulated or lower (28):
- ACOX1 (acyl-CoA oxidase 1)
- ACOX3 (acyl-CoA oxidase 3, pristanoyl)
- ACYP2 (acylphosphatase 2)
- AGL (amylo-alpha-1,6-glucosidase and 4-alpha-glucanotransferase)
- ANKRA2 (ankyrin repeat family A member 2)
- ARRB2 (arrestin beta 2)
- ASGR2 (asialoglycoprotein receptor 2)
- ATF4 (activating transcription factor 4)
- ATG9A (autophagy related 9A)
- BABAM2 (BRISC and BRCA1 A complex member 2)
- BBX (BBX high mobility group box domain containing)
- BTF3 (basic transcription factor 3)
- C11orf71 (chromosome 11 open reading frame 71)
- CALM1 (calmodulin 1)
- CAPRIN2 (caprin family member 2)
- CCDC59 (coiled-coil domain containing 59)
- CD33 (CD33 molecule)
- CEP85 (centrosomal protein 85)
- CREB3L1 (cAMP responsive element binding protein 3 like 1)
- DCAF6 (DDB1 and CUL4 associated factor 6)
- GHR (growth hormone receptor)
- H3C11 (H3 clustered histone 11)
- HCG4 (HLA complex group 4)
- IFT122 (intraflagellar transport 122)
- IKBKE (inhibitor of nuclear factor kappa B kinase subunit epsilon)
- NALF2 (NALCN channel auxiliary factor 2)
- TOR1A (torsin family 1 member A)
- ZNF821 (zinc finger protein 821)
